Organism: Homo sapiens
Source: Harmonizome dataset LINCS L1000 CMAP Signatures of Differentially Expressed Genes for Small Molecules
Set type: small molecule perturbation
Association: gene-small molecule associations by differential expression of gene following small molecule perturbation
Measurement: gene expression by L1000 assay

Increased expression (17):
PGC ALDH1A3 HSPA1A POSTN DUSP4 GGT1 TMEM100 SLC4A4 BIRC3 RARRES1 CYP1B1 INSIG1 AQP3 HOMER2 SERPINA1 VCAN FNDC3B

Decreased expression (12):
ATP6V1D LAPTM5 SESN1 HOXB2 CCND2 SCGB2A1 RGS5 CAMK2N1 TUBA1A DPYSL3 1060P11.3 DAB2

Gene set: BRD-A07765530_(+/-)-epinephrine_VCAP_24.0_h_10.0_um
